Trichloroacetic Acid-474 mg/kg in Corn Oil-Rat-Liver-3d
Rattus norvegicus, Enrichr library DrugMatrix

Set type: genes differentially expressed in rat or human cells and tissues after a compound
Resource: https://ntp.niehs.nih.gov/drugmatrix/

Up-regulated or higher (290):
Pck1, Acsl1, Tcp1, Mgat1, Tbca, Il6r, Atp13a1, C13h1orf115, Trir, LOC679725, Cpb2, Sert1, Cisd1, Khk, Ammecr1l, Apoa2, Ppan, Cyp2c22, Fkbp11, Cdc50a, Pold4, Eif5, Acaa1b, Atp1b1, Mrps16,
Vps25, Ehhadh, Lbp, Babam2, Tob2, Serpina3n, Lurap1l, C1qc, Epb41l5, Gda, Ube2z, Dnajc15, Taldo1, Scp2, Wfdc2, Pccb, Cox7b, Rack1, Pgam1, Ube2g2, Mrps24, Sertad1, Agxt2, Mpnd, F5, Hspb8,
Abhd14b, Pcsk6, Ctla2a, Psmb10, Bsg, Dst, Pbld1, Cyp7a1, Sds, Nsun2, Zfp354a, Copz1, Acsl4, Tnfsf12, Scarb1, Ube2b, Hrg, Acsl3, Lrp6, Cebpa, Slc38a2, Rnf8, Dnajc3, Urah, Laptm4b,
Acaa2, Ttc19, Hadhb, Orm1, Serpind1, Bri3, Cops4, Slc25a25, Rnd2, Sar1b, Azgp1, Ldha, Ppp2ca, RT1-Da, Serp1, Enc1, Acad8, RGD1561181, Srd5a1, Hmgn1, Nit1, Rarres2, Dynll2, Rpl10a, Rpl10,
Wbp2, Acta2, A2m, Rpl39, Cops9, Lcn2, Ttc1, Tmem176a, Mtarc1, Hacl1, Akr1a1, Sod2, Pecr, Sdhb, Tst, Stap2, Rab17, Sc5d, Pnpla2, Sparc, Cnppd1, C9, Stk10, Tyrobp, Psmd3,
Puf60, Hnrnpa1, Sumo3, Lrp1, Marchf6, Polg2, Csad, Lamp1, Msmo1, Sult1e1, Itih4, Hhex, Dohh, Zfp260, Hpn, Rnf10, Slc27a2, Snx5, Stat3, C4bpa, Tmem14c, Nudt4, Clu, Ntmt1, Crot,
Psmb7, Pemt, Zfp189, Rbpms2, HSD3B, Gldc, UGT1A6, Atp6ap2, Pitpnb, Rbis, Mbd3, Mrps12, Tmed9, Nek6, Atp5mc3, Dsp, Kgd4, Klf9, Pdk4, Hp, Gnmt, Rps15, Fcna, Fbp1, Mrpl16,
Macrod1, Fgb, Cox19, Ifrd1, Isyna1, Msrb1, Guk1, Fth1, Fmo5, Sec22b, Ctsl, Pttg1ip, Pigu, Rps11, Serpina11, Trim28, Slc22a18, Nherf1, Prxl2b, Klkb1, Cyp51, Npc2, Retreg1, Tprg1l, Tat,
Ndufaf8, Gc, Nop9, Aspg, Kat5, Myh9, Pmpca, Gar1, Cp, Wdr12, Dmgdh, Acadvl, Cd302, Rpl12, Pmvk, Serpina10, Ndufb8, Tmem53, Hmox1, Fbxw5, Ahcy, Rapgef5, Mat1a, Proc, Sdf2l1,
Itih3, S100a9, Hspa8, Wbp1l, RGD1563521, Pnp, Stmp1, Fmo3, Etf1, Nrbp2, Atp6v1c1, Rab11a, Mfsd2a, Vps9d1, Arap1, Dnpep, Ssr2, C18h18orf32, Pxmp4, Agt, Napa, Tnfrsf12a, Herpud1, Psmd4, Degs1,
Gck, C17h6orf62-ps1, C3, Slc25a10, Dlc1, Mrpl32, Ppa1, Serping1, Tmt1a, Pigr, Txn1, LOC366772, Furin, Osbpl9, Srsf5, Fasn, Tars1, Col18a1, Dus1l, Tnfrsf9, C1s, Prkar2a, Ldhal1, Ftcd, Col4a1,
Nupr1, Pkp2, Chka, Canx, Mrps23, Cpt1a, Fbxw11, Mrpl9, Eef1b2, Cavin3, Apoa5, Minpp1, Papss2, Mvk

Down-regulated or lower (310):
Aadac, Acadl, Acadm, Acads, Acat1, Acly, Acox1, Acox2, Acp2, Adh1c, Adh4, Adi1, Adora3, Adtrp, Auh, Akr1c14, Akr1d1, Akr7a3, Alad, Alb, Aldh3a2, Aldh6a1, Amacr, Ang, Ankrd13c,
Anp32a, Apoc1, Apoe, Arf4, Arhgef19, Asgr1, Asgr2, Atp5f1c, Atp5mc1, Atp5pb, Atp5po, Avpr1a, Baat, Banf1, Bcap31, Bckdhb, Bet1, Bkgd, Btf3, C1h19orf12, C1qbp, C4bpb, C5h1orf210, Ca3, Ca5a,
Calm2, Calm3, Carhsp1, Ccs, Cdc42, Cdh1, Cdo1, Cept1, Ces1c, Chmp5, Cideb, Cisd3, Clpx, Cmbl, Cmc1, Comt, Cox5a, Cpeb4, Creg1, Crym, Cth, Ctsc, Cxcl12, Cxxc5, Cyb5a,
Cycs, Cyp1a2, Cyp2a2, Cyp2c11, Cyp2c6, Cyp2e1, Cyp3a18, Cyp3a23-3a1, Cyp4f6, Ddx27, Decr1, Dgat2, Dhrs3, Dhtkd1, Dio1, Dpp4, Dpyd, Dram2, Dynlt3, Eci3, Enpep, Ephx1, Ephx2, Faap24, Fabp1,
Fabp7, Fads1, Fads2, Fah, Fahd2a, Fbxo9, Fcgrt, Fetub, Fh, Fmo1, G0s2, G6pc1, Gamt, Gbe1, Gchfr, Gckr, Gclm, Gdi2, Ghdc, Gk, Glod5, Glul, Glyatl2, Gnpnat1, Grhpr,
Gsta2, Gstm1, Gsta3, Gstt3, Gucy1b2, Hao2, Hcfc1r1, Hexa, Hmga2, Hmgcs1, Hnrnpm, Hsbp1, Hsd17b2, Hsd3b7, Hspa5, Hspb3, Hspe1, Ibsp, Icam1, Id2, Id3, Inhbe, Insig2, Jade1, Kank1, Katnbl1,
Kcna2, Kdelr2, Klc1, Kynu, Lamp2, Lcat, Lgals8, Lipc, LOC120101643, LOC685548, Lrp11, Magt1, Mal2, Manf, Maob, Map2k5, Mbl1, Mdh2, Me1, Mgst1, Mif, Mpc1, Mrpl15, Mrpl18, Mrps25,
Mrps5, Mst1, Ndufa3, Ndufb10, Ndufb7, Ndufv2, Nfe2l2, Nfib, Nipsnap3a, Nit2, Nme2, Nme3, Nptxr, Nrep, Nsdhl, Oas1k, Osgin1, Otc, P4hb, Pabir1, Pah, Pdia3, Pdia4, Pdlim5, Perp,
Pgap6, Pgrmc1, Pgrmc2, Pklr, Plcg1, Plg, Plpp3, Pon1, Pon2, Popdc2, Ppp1r3c, Ppp4r3a, Prdx1, Prdx4, Prkd3, Prph, Psma4, Psma5, Psmb3, Psmb4, Psmd2, Psmd6, Psme1, Ptgr1, Pts,
Pxmp2, Rab29, Rab38, Rbp1, Rcbtb2, Reep6, Rfc1, RGD1565157, RGD1565889, Rida, Rnase4, Rnasek, Rnf128, Rnls, Rpl18, Rpl32, Rpl6, Rps10, Rps17, Rps19, Rps3a, Rps6, Rps8, Rpsa, Scn4a,
Sdc2, Sdhd, Sec11a, Selenof, Selenoi, Selenop, Sephs2, Septin9, Serpina3c, Serpina3m, Sf3b3, Slc10a1, Slc22a1, Slc25a3, Slc25a30, Slc2a2, Slc7a9, Slco2b1, Smad5, Snrnp25, Snrnp27, Snrpel1, Snw1, Sod1, Spcs3,
Spon2, Spp2, St3gal6, Stac3, Stard10, Stat2, Stx5, Sub1, SULT1C1, Sult2a1, Swi5, Tarbp2, Timm23, Tmbim6, Tmed2, Tmem218, Tpt1, Trappc13, Tsc22d1, Tspan12, Ttn, Ugp2, Ugt2b15, Upb1, Uqcrc2,
Urod, Vdac2, Vdac3, Vegfa, Vps51, Vtn, Zfand6, Zfp36, Zfp36l1
